# JMJD6 siRNA GSE31782 mcf7:431

Organism: Homo sapiens
Source: Enrichr library MCF7 Perturbations from GEO
Set type: genes differentially expressed in MCF7 cells after a perturbation
Resource: http://www.ncbi.nlm.nih.gov/geo/

Up-regulated or higher (231):
WWP1, PSMD12, KRT8, KDM5B, COX6A1, NORAD, MYO1B, SSR4, CTSH, SPTLC1, PSMA6, CERS2, FAM89B, GLO1, NSA2, NCOA3, RPL9, NACA4P, TRIAP1, FBP1, SLC41A1, PTPRO, TMA7, YPEL5, LSM7,
GAPDH, VMP1, RPL32, KLHDC2, LAMA5, PRDX2, ZFP36L1, RPL8, BLOC1S2, BCAS2, RPL11, FTL, PABPC3, PEBP1, GABARAP, CAMLG, ERMP1, RPL41, DDIT4, SULF2, CUTA, TPI1, SLC25A6, GATA3, PPP1R14B,
EMP2, TMSB4X, KRT81, DAP3, LUZP6, SPINT2, RPS27L, RPL30, AQP3, PHLDA2, SERPINH1, MALAT1, GABARAPL2, MT-CO2, CTBP2, RPL23A, MT-ATP6, SHISA5, PPP1CC, TP53INP1, H19, PRDX5, MKNK2, H2BC12, NUDT19,
TOB1, PTTG1IP, GPI, RDX, SH3BGRL3, UBA52, C12orf57, ECHS1, LSM14A, PRKAR1A, H3P6, WSB2, KTN1, ALDH9A1, TTC3, CCND1, FAU, ACTG1, RPS6KB1, ETFA, CD24, PFDN5, NUDT15, C19orf33, PTPRK,
IER3, EEF1A2, ISG15, SPCS2P4, MAL2, NDUFA1, GDI2, PPDPF, ATP5F1E, PARK7, ALYREF, CAPNS1, S100P, ACP6, H2BC12L, DDX3X, PNRC1, H2BC21, LSR, SNRPD2, OXA1L, RHPN2, TPT1, NME1-NME2, MT-ND4,
PSAP, TAX1BP3, NACC2, HIF1A, S100A13, H2BC5, NPTN, TATDN1, GPX4, FOXA1, KARS1, IRF2BPL, MDK, RPL22, FXYD3, ZDHHC20, STRA13, FTH1, SURF4, SRP14, R3HDM2, BAG3, DSP, RPS5, SNRNP27,
MIR21, KRT18, FLNA, RND3, COXFA4, TM9SF2, SUCLG1, ATP1B1, DCAF6, CHST15, EEF2, SAR1B, PSME1, SDC4, NDUFA5, PLK2, BAMBI, PFKFB3, SOX4, SH3BGRL, KRT80, ISCU, CDKN1A, IER2, MARCKSL1,
CD63, RPL13, PRRC2B, SS18L1, PKD1P1, TGFBI, GSE1, LGALS3, BASP1, SLC12A2, EEF1D, CBX4, CCT8, MLPH, SKP1, PEDS1-UBE2V1, NEAT1, PAIP2, DNMT1, NUAK1, RPL21, MT-ND2, GPX3, ATP6V1F, PRPF3,
ATP6AP1, PFN1, GDF15, SIK1, MRPL32, RPL12, ELOVL7, EAPP, NEK7, SRP9, RPS13, PPP1R15B, LXN, SURF1, DHX40, H2AC19, EEF1G, TALDO1, ATP9A, PLOD3, NFKBIA, PKM, RPL39, SERPINA3, MT-CO3,
ZDHHC7, MT-ND3, ETF1, PMEPA1, ITGB6, SYTL2

Down-regulated or lower (369):
LCLAT1, LGALS1, C1QBP, SRSF9, DNAJA1, APPBP2, PTGES3, TRMT5, MAPK6, TMEM167A, XBP1, TMEM250, ASF1B, SEMA3C, HNRNPH3, MCM6, HMMR, DKK1, PTTG1, DYNLL1, TUG1, GDE1, EIF4A1, OSTC, PRKAR2A,
AKR1C3, RPS20, RBBP8, MRPL3, ARF3, CHCHD2, LDHA, PAPSS2, CDC20, ZFAS1, CHCHD1, MEA1, LAMTOR1, TUBB4B, NRAS, RNFT1, SYPL1, SNRNP25, PSMD14, TMEM14A, TMEM164, EIF2D, SPDL1, RAB10, FAM217B,
RPA3, THOC3, TPD52, ITPRID2, PSMB5, CLNS1A, HMGN2, CDCA4, UHRF1, CKS1B, TMPO, RPL28, DHCR24, TUBA1B, HMGN3, SNRPG, COPS5, H4C3, MELK, MAD2L1, GOLPH3L, HSPA8, ARMC1, CYC1, CLDN7,
SNHG1, ID1, CAV1, SPTSSA, GAS5, RAP2C, UFD1, OTUD6B, RTN4, HIGD1A, FDFT1, CEP15, USP32P2, NIPA2, RAN, EIF1, SLC19A2, MYO5C, RAB31, GGCT, GMNN, HLTF, HNRNPA1, PRR11, SF3B5,
CA2, DBF4, NOP10, TPD52L1, TMED10, CALCR, PTMAP5, RERG, CELSR2, AURKA, CCNA2, IMP4, ACOT4, PUDP, GINS1, CBFB, PBK, SNRPF, DBI, CETN2, DUT, VDAC1, MYBL2, RARS1, ZNF706,
UTP18, FOXM1, RRM1, TMEM243, PCBD1, HNRNPA2B1, JTB, CDK4, ILF2, PPA1, MRPL15, GET1, OAZ1, PPIF, NUP37, TMEM14C, VAMP7, NME1, RRM2, UBE2Z, GTF3C6, NPY1R, AREG, PHLDA1, CDCA3,
CDH1, PSMD3, FKBP4, PCBP1, ENOPH1, SLC38A2, RAD51C, NCBP2AS2, RPL36AL, TOMM5, C11ORF48, RUMY4, PARP2, BRIP1, SFXN2, TMBIM4, BOLA2, SLC25A24, PTBP1, F8A1, ZNG1A, DDAH1, MCM3, MTCH1, HSP90AB1,
TRA2B, AZIN1, MGST1, CCT2, RTRAF, MTHFD1, SNRPB, DNAJB11, TFRC, APEX1, DDX39A, EXOSC8, SERBP1, DYNC2I2, PFKP, KPNA2, SIAH2, SCRN1, MEST, DDX21, PDIA6, SLC25A5, NPM1, H3-3B, PDCD10,
TMEM14B, XPOT, RBX1, SYNCRIP, HNRNPAB, DEK, RBMX, SLC25A39, MORF4, AP3S1, HAUS4, XRCC6, POLR2G, C17orf58, PIP4K2A, NUP85, TSPAN13, PSMB4, IDI1, BUB1B, GOLPH3, EIF2S1, PRDX4, AGR2, SLC6A14,
DNAJB6, EIF5, AHSA1, RACGAP1, CBX1, CSE1L, CETN3, UBA2, UBE2S, NOTCH2NLA, TPX2, HDGF, PFN2, SYTL5, ANP32B, MRPS21, CDK1, KPNB1, PNRC2, SQLE, NRIP1, SNHG16, DHX15, SLC39A6, UBE2T,
TRIP13, RBMS1, SPPL2A, ANLN, TMEM64, BZW1, LTAP1, HINT1, MCM2, CACYBP, NUCKS1, CYP51A1, TUBB, AMOTL2, HMGB3, DKC1, RBBP7, ARMCX6, ZWINT, ARPC1A, TOMM6, PHB2, ARPP19, INSIG1, LSM5,
AKR1C1, NMD3, NIT2, SGK3, CAV2, MRFAP1, SNHG6, H2AJ, YWHAZ, RFC4, SMS, H2AZ1, CCT3, TMX1, PRMT6, ZNF367, AMIGO2, HAX1, RNASEH2A, SUMO3, RAB25, TMEM126A, NAA50, TUBG1, STARD7,
PCLAF, SET, C2orf69, SGK1, SLC35B1, CHCHD3, B3GALNT1, NUP35, CMC2, MGP, EFR3A, UNG, TMEM258, PPP3CA, PSMC2, CNIH1, SHCBP1, GSTO1, IARS1, CENPW, MRPL13, VTA1, BOD1, EIF3M, ADIPOR2,
MORF4L1, THOC7, RAD51AP1, CBX3, ZCCHC9, HAT1, NHERF1, SRSF2, RMI2, BEX3, AGR3, PAICS, COPS3, PRR15L, ISOC1, GPD2, ODC1, MCM7, BRI3BP, HEBP2, MCUR1, RPL22L1, ACAT2, CCNB1, MRPL22,
PSMD10, ATAD2, PKIB, SNORD104, CEP55, DIABLO, LOC100506847, NOTCH2, PCNA, UBE2C, ME1, ATXN7L3B, SNHG8, HMGB2, RBM23, HIKESHI, TUBA1C, SHISA2, EMG1

Study: GSE31782
